Organism: Mus musculus
Source: Enrichr library RNAseq Automatic GEO Signatures Mouse
Set type: genes differentially expressed between conditions of a GEO RNA-seq study

Up-regulated or higher (250):
Rec8, Mup5, Treml4, Tmem79, Prr3, Lin52, 2610528J11Rik, Cyp2d10, Gm5526, Cdcp1, Vmn1r-ps128, Radil, Cyp1a1, Pex11b, Itpr2, Gm14387, Mup16, Resf1, Pithd1, Slc40a1, Ngb, Tmem258, Zfp978, Ly6k, Cfap418,
Gm14094, Cyp2e1, Klhl33, Mup9, Fpr1, Cyp1a2, GM20671, Npr2, Kpna2-ps, Got1l1, Duox2, Pou2f2, Slc38a11, Elovl3, Xlr3a, Hamp, Hhex, Cfap20dc, Slc25a42, Gna14, AC182748.3, Adh4, Fpr2, Pramel52-ps, Gpcpd1,
Rpl15-ps6, Sult2a8, Mup7, Ebi3, Gm44911, Ces2c, Mup8, Siglece, Lmbr1l, Gna12, Cd300e, Gpr108, Mblac1, Ca1, Hsd17b2, Kyat1, Ginm1, Mup15, Gm8420, Cox6b2, BC049715, Sh2d5, Mup4, Pierce1, Eci2,
Slc39a2, Msrb1, Mup2, 4933427I04Rik, Wdr45, Cyp2u1, Mcm10, Kansl3, Slc22a7, Bet1l, Mup-ps18, Rnf167, Fcna, Hhip, Aatk, Eml5, Gm3383, Ugt1a1, Gtpbp4-ps1, Gm14735, RP23-220F20.2, Gm6123, Cfap53, Gm44578, Cyp2c54,
Grik5, Capn8, Hyal1, Mup11, GM10800, Gm5292, Spp2, Cav1, Cfap61, Pgm5, Gosr1, Gm7278, Arel1, Mup1, Blnk, Lrrc74b, Slc22a28, Spic, Il9r, Mup6, Gpc3, Rhbdd3, Cyp7b1, Trabd, Cfd,
Tmem62, Mup19, Gm14822, Ifi27, Slc6a16, Gria3, Zan, Pex26, Asb2, CAAA01180111.1, Cyp4a12a, Klhl41, 9130230L23Rik, Gm3194, Wfdc17, Fmn2, Sult2a7, Mup20, Rims3, Slc49a4, Plcxd2, Slc35f2, Slc6a4, Nkiras1, Mup-ps4,
Notum, Tmem100, Ifitm7, Lrrc2, Arxes2, Chp2, Rtraf-ps, Cyp2c23, Slc46a3, Cyp4a12b, Phf7, Mup13, Cib2, Tk2, Cadm4, H2ac18, Hsd17b1, Nxpe2, Slc10a1, Cabyr, Pfkm, Atg2a, Lamtor3l, Mup17, Atg13,
Mup14, Limd1, Iqch, Nudt7, Rpl9-ps7, Kctd15, Wdr45b, Rpl15-ps2, Akr1b1, Mup-ps19, Thrb, Agmat, Stbd1, Gm21778, Wnk4, Slco1a1, Ces3a, Ccp110, B9d1, Rogdi, Wif1, Gpld1, Mbd1, Cyp2c50, CH25-588N10.2,
Trim17, Atp6-ps, Wnt9a, Tnfaip8l1, Mup10, Cela2a, Extl1, C8b, Lrp2bp, Rcl1, Gstp2, Esyt3, Pira13, Srd5a1, Zfp600, Cplane1, 2010315B03Rik, Ces3b, Ntrk1, H2-T13, Zfp970, Gstp1, D630045J12Rik, Prg2, Ces4a,
Wdtc1, Aqp5, Glrp1, Ero1b, Fam161b, GM10801, Ehd3, Cpsf4l, Gm14686, Susd4, Ppp1r9a, Mup-ps16, Cyp2d9, Mtnr1a, Vsig4, Irs2, Keg1, Slc14a1, Fkbp11, Fbxo21, Igkv9-124, Slc28a1, Disp2, Kcnb1, Eda2r

Down-regulated or lower (250):
A930033H14Rik, Abhd2, Ablim1, Ackr3, Acnat2, Acot13, Acot2, Acsl3, Acta2, Adam19, Adam32, Alyreffm1, Anks1, Anxa2, Apba2, Aplp2, Apoa4, Ar, Arhgap10, Arrdc4, As3mt, Atox1, Atp5pb-ps, Baiap2l1, BC023105,
BC029722, Bmper, Bsg, Btg3, Cacna1c, Cacna2d4, Cbr1, Ccdc80, Ccl2, Ccr1, Ccr2, Cd93, Cdh5, Cep15, Clca3a1, Clec14a, Clec1a, Clec3b, Cnst, Col14a1, Col1a1, Col1a2, Col3a1, Col4a1, Col5a1,
Col5a2, Col6a1, Col6a2, Crebzf, Csgalnact1, Ctdspl, Cxcl10, Cxcl9, Cxcr4, Cyp17a1, Cyp4f18, Ddo, Dhrs7b, Diaph1, Dmd, Dock6, Dop1b, Dsp, Duoxa1, Efnb2, Eomes, Epha2, Erg, Esm1, Esyt2,
Fads1, Fads2, Flnb, Flt4, Fmr1nb, Frmd4b, Fsbp, Gad1-ps, Galnt2, Garin5a, Gask1b, Gbp2, Gbp4, Gbp6, Gdf15, Gipc2, Glcci1, Gm10108, Gm11437, Gm11843, Gm11847, Gm12161, Gm12178, Gm12537, Gm14150,
Gm14434, Gm15368, Gm15531, Gm15710, Gm28700, Gm4841, Gm8451, Gng12, Gpr141, Gpr34, Gpr4, Gprc5b, Gpt2, Gsta5, Gzmk, H2-Q1, Hapln1, Hjurp, Hnrnpa0, Hp, Ighv3-6, Iglv2, Igtp, Ikzf2, Il33,
Jun, Kdelr3, Krt18, Krt8, Lacc1, Lcn2, Lgals1, Lgals3, Limch1, Lmo7, Loxl2, Lpcat2, Lrrc8b, Ly6i, Lyve1, Mal2, Gck, Matn2, Mest, Mmd2, Mmp13, Mrgprb11-ps, Ms4a14, Ms4a4a, Nap1l1,
Nid1, Nid2, Nipal1, Nnt, Noct, Nt5c2, Nt5e, Nuf2, Orm2, Pakap, Pdlim1, Pecam1, Pfkl, Pgm1, Pla2g7, Plac9, Plau, Plekha1, Plscr2, Postn, Ppic, Ppp1r3b, Prdm1, Prelid2, Prkch,
Prss23, Psme2b, Ptafr, Ptgfr, Ptpn9, Pwwp4b, Rex2, Rgs5, Rnd2, Rnf150, Ro60, Robo1, Rpl15-ps3, Sack1a, Sall1, Samd9l, Sbk1, Scoc, Sdc1, Sdsl, Serpina3g, Serpinh1, Serpini1, Setd4, Sgsm2,
Shb, Slc10a6, Slc16a5, Slc1a4, Slc25a24, Slc25a47, Slc25a51, Slc2a4, Slc3a1, Snai2, Snrk, Sntb2, Sparc, Spink1, Sprr1a, Srebf1, St6galnac4, Stat1, Stk38l, Stk39, Synpo, Tamalin, Tceal9, Tfpi, Tfrc,
Tgtp1, Tm4sf4, Tmem132e, Tmem237, Tmem37, Tmem63b, Tmem88, Tnc, Tob2, Trf, Ttc17, Tuba1c, Tubb2a, Tubb2b, Unc5d, Ung, Vat1, Vdr, Wdhd1, Wfdc2, Wscd1, Zfp593os, Zfp968, Zfp984, Znf41-ps

Gene set: Blnc1 Liver Lko Feeding GSE108609 1
Study: GSE108609
